# dimethylformamide

Organism: Homo sapiens
Source: Harmonizome dataset LINCS L1000 CMAP Chemical Perturbation Consensus Signatures
Set type: small molecule perturbation
Association: gene-small molecule associations by differential expression of gene following small molecule perturbation
Measurement: gene expression by L1000 assay

Increased expression (3):
- GAPDH (glyceraldehyde-3-phosphate dehydrogenase)
- PFKL (phosphofructokinase, liver type)
- CCNF (cyclin F)

Decreased expression (1):
IKZF1
